BRD-K76211160_4-Fluoro-N-pyridin-3-yl-benzamide_A375_24.0_h_10.0_um
Homo sapiens, Harmonizome dataset LINCS L1000 CMAP Signatures of Differentially Expressed Genes for Small Molecules

Set type: small molecule perturbation
Association: gene-small molecule associations by differential expression of gene following small molecule perturbation
Measurement: gene expression by L1000 assay

Increased expression (33):
- TPGS2 (tubulin polyglutamylase complex subunit 2)
- ABCG1 (ATP binding cassette subfamily G member 1)
- EPAS1 (endothelial PAS domain protein 1)
- CKB (creatine kinase B)
- MAN1A1 (mannosidase alpha class 1A member 1)
- PBX1 (PBX homeobox 1)
- 1060P11.3
- IGF1 (insulin like growth factor 1)
- CCND2 (cyclin D2)
- TMSB15A (thymosin beta 15A)
- DCLK1 (doublecortin like kinase 1)
- CHAC1 (ChaC glutathione specific gamma-glutamylcyclotransferase 1)
- MTSS1 (MTSS I-BAR domain containing 1)
- MT1M (metallothionein 1M)
- APOLD1 (apolipoprotein L domain containing 1)
- ADIRF (adipogenesis regulatory factor)
- GPM6B (glycoprotein M6B)
- CD24 (CD24 molecule)
- PFN2 (profilin 2)
- CHI3L1 (chitinase 3 like 1)
- CPA3 (carboxypeptidase A3)
- PDGFC (platelet derived growth factor C)
- GULP1 (GULP PTB domain containing engulfment adaptor 1)
- PTN (pleiotrophin)
- ASS1 (argininosuccinate synthase 1)
- RBP1 (retinol binding protein 1)
- HMGB3 (high mobility group box 3)
- CPM (carboxypeptidase M)
- TARP (TCR gamma alternate reading frame protein)
- TIAM1 (TIAM Rac1 associated GEF 1)
- TP53I3 (tumor protein p53 inducible protein 3)
- CLU (clusterin)
- PALMD (palmdelphin)

Decreased expression (27):
- AIM2 (absent in melanoma 2)
- ALDH1A3 (aldehyde dehydrogenase 1 family member A3)
- BCL2A1 (BCL2 related protein A1)
- BST2 (bone marrow stromal cell antigen 2)
- CCND1 (cyclin D1)
- CD74 (CD74 molecule)
- CEMIP (cell migration inducing hyaluronidase 1)
- CSGALNACT1 (chondroitin sulfate N-acetylgalactosaminyltransferase 1)
- CXCL8 (C-X-C motif chemokine ligand 8)
- DHRS3 (dehydrogenase/reductase 3)
- DLX2 (distal-less homeobox 2)
- HBB (hemoglobin subunit beta)
- HLA-DRA (major histocompatibility complex, class II, DR alpha)
- IFI16 (interferon gamma inducible protein 16)
- INHBA (inhibin subunit beta A)
- MAPT (microtubule associated protein tau)
- NAT1 (N-acetyltransferase 1)
- PLAT (plasminogen activator, tissue type)
- S100A8 (S100 calcium binding protein A8)
- SDC2 (syndecan 2)
- SERPINA3 (serpin family A member 3)
- SLC43A3 (solute carrier family 43 member 3)
- SLC5A3 (solute carrier family 5 member 3)
- SPARC (secreted protein acidic and cysteine rich)
- THBS2 (thrombospondin 2)
- TPM4 (tropomyosin 4)
- XIST (X inactive specific transcript)
